Organism: Homo sapiens
Source: Harmonizome dataset Tahoe Therapeutics Tahoe 100M Perturbation Atlas
Set type: drug perturbation
Association: gene-drug perturbation associations by differential expression of gene following drug perturbation
Measurement: gene expression by RNA-seq

Increased expression (100):
NAMPT GPRC5A ELL2 SDK1 SMAD3 FAM13A SERPINE1 PCBP2 FNDC3B GAPDH AKAP12 KDM2A SOD2 MAP4K4 PDK3 HIF1A ERO1A RUNX1 ITGB1 EFNA5 UBR5 FHIP1A HELZ FLNB SIK3
UBA6 RICTOR NAV2 ASPH NDRG1 RBM39 HSP90B1 PELI1 HAS2 PDIA3 PTPN14 ESYT2 PRELID2 PTK2 KLF6 ANXA1 ATP13A3 PLOD2 EZR UGCG PARP8 SPAG9 APLP2 CCNL1 TGM2
RARB ADD3 PPFIBP1 P4HA1 KMT2C GBE1 ZNRF1 RB1CC1 GPAT3 USP34 RBMS3 TBC1D8 FBXO32 ARRDC3 EDIL3 FTH1 DAB2 PFKP BIRC3 ABTB2 WWTR1 ECE1 PHIP PIAS2 IL6ST
ITGA2 RBPJ ARL5B PARD3 CD44 ADAM17 CHD1L ATXN1 TENT5A DOCK5 AHR SLTM ANXA2 BHLHE40 CDCP1 SLC6A6 MT2A CTNNB1 PNPT1 YBX3 MSN RTN4 OSBPL3 DPYSL3 TENT4A

Decreased expression (100):
IGFBP3, TMSB10, PDE4D, HMGA2, GLCCI1, DPYD, CDH13, ITPR1, FAM20C, CSGALNACT1, LOX, PAPPA, NTN4, ZNF804A, VIM, HERC4, PSD3, MAML3, DST, SERPINE2, PITPNC1, CXCL8, NRG1, HDLBP, CYP1B1,
VRK2, EHBP1, RABGEF1, PTPRK, S100A6, AADAC, STXBP5, CACNA2D1, MSRB3, SCD, MBD5, NHS, ABCA6, OSMR, TTC3, PID1, KYNU, PTGS2, CD55, RALA, DNER, SEMA3A, GRIK5, MRPS6, COXFA4L3,
ATM, RAI14, GOLGA3, FBN1, ALDH1A3, ATG7, NAV3, ABCA1, EXOC4, GOLGB1, THSD4, ENOSF1, CDK13, ANTXR1, TRPS1, PTPRB, CLMP, CHD9, ZBTB20, PPP3CA, MECOM, GNB1, LRMDA, RASAL2, RSU1,
PCNX4, ZCCHC7, CUX1, KCNQ5, ANK3, PRSS23, EIF1, ZNF407, R3HDM2, SYT1, COL12A1, PRRX1, GLIS3, SGIP1, HEG1, GCC2, TBL1X, DNAH14, SIPA1L1, RPL35A, TMSB4X, PTGIS, HM13, ASH1L, OXSR1

Gene set: Entecavir (monohydrate)_NCI-H1792
Entecavir (monohydrate) perturbation in NCI-H1792 cell line (Tahoe Therapeutics)
